RBPJL
Homo sapiens, CM4AI KOLF21J CRISPRi Gene Perturbation Atlas, Harmonizome

Up-regulated genes (179):
SDR9C7, TRPC7, C2CD4A, ATG9B, LOC124900192, POGLUT2, AHCY, PRDX4, PLA1A, DCUN1D3, NIPBL, CHRNA10, TGM4, SERTM2, URAD, DLX2, TBXT, LRRC38, COL14A1, PPP1R3A, VAV1, FRG2C, STOML3, SIGLEC9, MCHR2,
PCDHGB2, CD34, CPSF4L, ZPR1, CNNM1, SNCB, SEMA3B, APOA5, ST18, WFDC13, LILRA4, MPHOSPH8, ZSCAN5B, SQOR, RNF225, CEBPE, SOAT2, RTP1, TBPL2, GTF2IRD2, TMEM235, CFHR3, HAPSTR2, C3orf22, CLCA1,
CARD16, TTLL13, SCGB1A1, IZUMO1, SLC37A1, GRIK1, AICDA, LCP1, CHRND, TLE2, FOXP2, CD81, IAPP, TBC1D26, RNF17, TMEM86A, RAD21L1, KLHDC1, C7orf57, CCDC17, DRD2, LOC124902436, DDIAS, CLDN15, RYBP,
TP53I3, ADAMTSL5, HSD11B1, ARHGAP36, UGT2B7, LYVE1, P2RX3, OR10G3, TPTE, EMILIN1, OR52A5, CA7, LYNX1, ELMO2, NDRG1, CLEC7A, DLX3, CABP4, CHRDL2, LRRC31, PRB4, CATIP, PSKH2, NAT16, ARPC1B,
KIF17, AMBN, IL12A, ITGA8, NGB, HERC1, ARMCX5-GPRASP2, DEFB131B, GSDMC, TGM3, NOTUM, ADAD2, OR13A1, CASQ2, FIP1L1, CFI, CXCR2, IRX1, TMEM132D, DDB1, SLC25A1, FZD7, KLK15, PPP1R14D, GPR179,
FGF17, IL5, IGSF22, SLC39A1, LOC124901449, ZNF57, RAD23A, SRPRB, CBLN1, SLC16A2, GZMM, GTF3C3, KISS1, PABPC1L2A, PRSS55, SLC25A32, TRPM1, BTC, OPRL1, PTPN20, PCDHGB7, IL37, ROPN1L, QPRT, EMC1,
ASB10, PRR4, CLEC4C, ADH1A, IFITM10, SPEF1, IL10RA, HIC1, OR52P1, OLIG3, C11orf16, SLITRK1, GSDMA, KCNA1, XKR3, P2RY6, PDGFB, ENTPD8, IGFL3, LCNL1, ANAPC16, CYP2D6, PRRX1, LCN9, IL36B,
BHLHE40, CRYAA, REELD1, OSR2
